# DY 131

Organism: Homo sapiens
Source: Enrichr library Proteomics Drug Atlas 2023
Set type: proteins whose abundance changes after treatment with a compound
Resource: https://www.nature.com/articles/s41587-022-01539-0

Up-regulated or higher (144):
ABCB1, ADIPOR1, AGFG2, ATF3, ATG4A, ATP8B3, ATXN7L3, B3GNT2, B4GALNT1, BAX, BDNF, BORCS6, BORCS7, BTBD9, CAV1, CCND1, CCSAP, CDKN1A, CDX2, CLDN3, COA6, COBL, COX16, CPA4, CTDSPL,
DAP, DCDC1, DDB2, DEGS1, DKK1, DNAJC14, DNAJC25, DOCK10, DTNB, DUSP14, EPB41L1, FAS, FASTKD1, FAT3, FBXL2, FBXL6, FBXO44, FDXR, FGF19, FN1, FXN, GDF15, GFOD2, GOLGA4, GRAMD2A,
HACD1, HM13, IGFBP2, IGFBP3, IRAK2, IREB2, ITFG1, JUN, KIF20A, KIF23, KLHL25, LAMC2, LETMD1, LMCD1, LRFN3, LRP11, MALSU1, MAPRE3, MBTD1, MDM2, MLH3, MMACHC, MRPL52, MSRB2, MTG1,
NACC2, NAP1L1, NCOA4, NEU3, NLRP1, NRBF2, NUDT8, OTUB2, PCBD1, PDE8A, PDGFC, PDLIM3, PFN2, PHLPP2, PKHD1, PLK2, PLXNA3, POLH, PPFIA3, PPFIBP1, PPM1D, PPOX, PRKAB2, PRXL2A, PSIP1,
PTBP2, RABAC1, RETSAT, RHOA, RIC1, RRM2B, SBNO2, SEMA7A, SERPINB5, SESN1, SGCB, SGSH, SLC25A46, SLC25A52, SLC2A3, SLC38A2, SLC67A1, SLC6A8, SMIM12, SMOX, SMTN, SNX10, SPEG, SUSD2, TACSTD2,
TANGO2, TCF7L2, TDG, THBS1, TIMP1, TNFRSF10B, TP53, TP53I3, TP73, TRHDE, TSPAN5, UBE2S, UCHL5, UNC13D, ZBED2, ZC3H12C, ZNF711, ZNF721, ZNF729

Down-regulated or lower (146):
- WSB1 (WD repeat and SOCS box containing 1)
- XYLT2 (xylosyltransferase 2)
- FAM241B (family with sequence similarity 241 member B)
- MRFAP1 (Morf4 family associated protein 1)
- SLC1A4 (solute carrier family 1 member 4)
- TMEM101 (transmembrane protein 101)
- SFXN5 (sideroflexin 5)
- METTL9 (methyltransferase 9, His-X-His N1(pi)-histidine)
- EXO1 (exonuclease 1)
- MON1B (MON1 vesicular trafficking associated B)
- TNFRSF1A (TNF receptor superfamily member 1A)
- ZNF22 (zinc finger protein 22)
- MRPL50 (mitochondrial ribosomal protein L50)
- FSIP2 (fibrous sheath interacting protein 2)
- TMLHE (trimethyllysine hydroxylase, epsilon)
- VSIR (V-set immunoregulatory receptor)
- SLC38A12 (solute carrier family 38 member 12)
- CISD1 (CDGSH iron sulfur domain 1)
- LTO1 (LTO1 maturation factor of ABCE1)
- DDX11 (DEAD/H-box helicase 11)
- KLHL15 (kelch like family member 15)
- OPHN1 (oligophrenin 1)
- RLF (RLF zinc finger)
- SEZ6L2 (seizure related 6 homolog like 2)
- SPIDR (scaffold protein involved in DNA repair)
- GNB5 (G protein subunit beta 5)
- NR4A1 (nuclear receptor subfamily 4 group A member 1)
- N4BP2 (NEDD4 binding protein 2)
- RASAL1 (RAS protein activator like 1)
- ZNF761 (zinc finger protein 761)
- SC5D (sterol-C5-desaturase)
- RASSF3 (Ras association domain family member 3)
- PLA2G4B (phospholipase A2 group IVB)
- LAMA5 (laminin subunit alpha 5)
- HMGCR (3-hydroxy-3-methylglutaryl-CoA reductase)
- KCTD14 (potassium channel tetramerization domain containing 14)
- PSAT1 (phosphoserine aminotransferase 1)
- PLD1 (phospholipase D1)
- HSF2 (heat shock transcription factor 2)
- TPM2 (tropomyosin 2)
- SP4 (Sp4 transcription factor)
- AMPD1 (adenosine monophosphate deaminase 1)
- CCNE2 (cyclin E2)
- FBXW5 (F-box and WD repeat domain containing 5)
- PCMTD2 (protein-L-isoaspartate (D-aspartate) O-methyltransferase domain containing 2)
- ACTBL2 (actin beta like 2)
- ADI1 (acireductone dioxygenase 1)
- KLHL8 (kelch like family member 8)
- ZNF714 (zinc finger protein 714)
- ALMS1 (ALMS1 centrosome and basal body associated protein)
- LMO4 (LIM domain only 4)
- DTL (denticleless E3 ubiquitin protein ligase adapter)
- RAC3 (Rac family small GTPase 3)
- KLF13 (KLF transcription factor 13)
- NFE2L2 (NFE2 like bZIP transcription factor 2)
- ENPP4 (ectonucleotide pyrophosphatase/phosphodiesterase 4)
- SOD2 (superoxide dismutase 2)
- BBS1 (Bardet-Biedl syndrome 1)
- BRF2 (BRF2 general transcription factor IIIB subunit)
- TTLL4 (tubulin tyrosine ligase like 4)
- ALAS1 (5'-aminolevulinate synthase 1)
- RBM47 (RNA binding motif protein 47)
- AP1S2 (adaptor related protein complex 1 subunit sigma 2)
- USP37 (ubiquitin specific peptidase 37)
- EMB (embigin)
- FAM117B (family with sequence similarity 117 member B)
- BAIAP2 (BAR/IMD domain containing adaptor protein 2)
- SPC24 (SPC24 component of NDC80 kinetochore complex)
- ZSWIM8 (zinc finger SWIM-type containing 8)
- RAPGEF2 (Rap guanine nucleotide exchange factor 2)
- SEL1L3 (SEL1L family member 3)
- TAF1A (TATA-box binding protein associated factor, RNA polymerase I subunit A)
- BAHCC1 (BAH domain and coiled-coil containing 1)
- ENO1 (enolase 1)
- CDC25A (cell division cycle 25A)
- SORT1 (sortilin 1)
- SLC7A11 (solute carrier family 7 member 11)
- PRODH (proline dehydrogenase 1)
- FYTTD1 (forty-two-three domain containing 1)
- TRIM8 (tripartite motif containing 8)
- SGMS2 (sphingomyelin synthase 2)
- CDT1 (chromatin licensing and DNA replication factor 1)
- ALDH3B1 (aldehyde dehydrogenase 3 family member B1)
- MEAF6 (MYST/Esa1 associated factor 6)
- RAB20 (RAB20, member RAS oncogene family)
- BSDC1 (BSD domain containing 1)
- RHOF (ras homolog family member F, filopodia associated)
- RGN (regucalcin)
- PPARD (peroxisome proliferator activated receptor delta)
- ABAT (4-aminobutyrate aminotransferase)
- OSGIN1 (oxidative stress induced growth inhibitor 1)
- MSANTD4 (Myb/SANT DNA binding domain containing 4 with coiled-coils)
- IQCB1 (IQ motif containing B1)
- SLC35C1 (solute carrier family 35 member C1)
- MPHOSPH9 (M-phase phosphoprotein 9)
- RAB12 (RAB12, member RAS oncogene family)
- PLEKHH2 (pleckstrin homology, MyTH4 and FERM domain containing H2)
- RAP1GAP (RAP1 GTPase activating protein)
- WSB2 (WD repeat and SOCS box containing 2)
- IQCJ-SCHIP1 (IQCJ-SCHIP1 readthrough)
- IER5L (immediate early response 5 like)
- RFXAP (regulatory factor X associated protein)
- CCDC150 (coiled-coil domain containing 150)
- TSPAN15 (tetraspanin 15)
- ZKSCAN3 (zinc finger with KRAB and SCAN domains 3)
- SPICE1 (spindle and centriole associated protein 1)
- NTHL1 (nth like DNA glycosylase 1)
- TMEM184C (transmembrane protein 184C)
- BRD3 (bromodomain containing 3)
- RWDD1 (RWD domain containing 1)
- PLAUR (plasminogen activator, urokinase receptor)
- ADAM19 (ADAM metallopeptidase domain 19)
- FDFT1 (farnesyl-diphosphate farnesyltransferase 1)
- RPP25 (ribonuclease P/MRP subunit p25)
- SQLE (squalene epoxidase)
- RBM41 (RNA binding motif protein 41)
- ZHX1 (zinc fingers and homeoboxes 1)
- NR1D2 (nuclear receptor subfamily 1 group D member 2)
- PPT2 (palmitoyl-protein thioesterase 2)
- USP12 (ubiquitin specific peptidase 12)
- TMEM67 (transmembrane protein 67)
- FHIT (fragile histidine triad diadenosine triphosphatase)
- FMNL1 (formin like 1)
- RELT (RELT TNF receptor)
- TRIM5 (tripartite motif containing 5)
- CDKN1B (cyclin dependent kinase inhibitor 1B)
- NIBAN1 (niban apoptosis regulator 1)
- GAB1 (GRB2 associated binding protein 1)
- TIMM8B (translocase of inner mitochondrial membrane 8 homolog B)
- NKTR (natural killer cell triggering receptor)
- MUTYH (mutY DNA glycosylase)
- RUBCN (rubicon autophagy regulator)
- TTC21B (tetratricopeptide repeat domain 21B)
- PRKD3 (protein kinase D3)
- ESRRA (estrogen related receptor alpha)
- MRC2 (mannose receptor C-type 2)
- SNAP91 (synaptosome associated protein 91)
- UNC5B (unc-5 netrin receptor B)
- NFIA (nuclear factor I A)
- SORBS1 (sorbin and SH3 domain containing 1)
- KMT2B (lysine methyltransferase 2B)
- RAP1GAP2 (RAP1 GTPase activating protein 2)
- HHEX (hematopoietically expressed homeobox)
- MYORG (myogenesis regulating glycosidase)
- MSMO1 (methylsterol monooxygenase 1)
- STK17A (serine/threonine kinase 17a)
